Set: CPC008 VCAP 6H-vu0410183-2-10.0
Species: Homo sapiens
Database: Enrichr library LINCS L1000 Chem Pert
Set type: genes differentially expressed after treatment with a drug or compound
Resource: https://clue.io/

Up-regulated or higher (103):
- AASS (aminoadipate-semialdehyde synthase)
- ABCA4 (ATP binding cassette subfamily A member 4)
- ACVR1 (activin A receptor type 1)
- ADAMTS8 (ADAM metallopeptidase with thrombospondin type 1 motif 8)
- ADH1B (alcohol dehydrogenase 1B (class I), beta polypeptide)
- ADH5 (alcohol dehydrogenase 5 (class III), chi polypeptide)
- ALDH1A3 (aldehyde dehydrogenase 1 family member A3)
- APC2 (APC regulator of Wnt signaling pathway 2)
- APMAP (adipocyte plasma membrane associated protein)
- APOE (apolipoprotein E)
- ARHGAP33 (Rho GTPase activating protein 33)
- ATP8A1 (ATPase phospholipid transporting 8A1)
- B9D2 (B9 domain containing 2)
- BABAM2 (BRISC and BRCA1 A complex member 2)
- BMP15 (bone morphogenetic protein 15)
- BRAP (BRCA1 associated protein)
- BZW1 (basic leucine zipper and W2 domains 1)
- C11orf71 (chromosome 11 open reading frame 71)
- C19orf53 (chromosome 19 open reading frame 53)
- CACNG5 (calcium voltage-gated channel auxiliary subunit gamma 5)
- CALU (calumenin)
- CAMTA1 (calmodulin binding transcription activator 1)
- CASP6 (caspase 6)
- CCDC59 (coiled-coil domain containing 59)
- CD300A (CD300a molecule)
- CDC14B (cell division cycle 14B)
- CDC25B (cell division cycle 25B)
- CDHR1 (cadherin related family member 1)
- CEP164 (centrosomal protein 164)
- CEP72 (centrosomal protein 72)
- CETN1 (centrin 1)
- CLEC4A (C-type lectin domain family 4 member A)
- COX7C (cytochrome c oxidase subunit 7C)
- CPA2 (carboxypeptidase A2)
- CPD (carboxypeptidase D)
- CTDSP2 (CTD small phosphatase 2)
- CTDSPL (CTD small phosphatase like)
- CYLD (CYLD lysine 63 deubiquitinase)
- CYP4F11 (cytochrome P450 family 4 subfamily F member 11)
- DCAF11 (DDB1 and CUL4 associated factor 11)
- DFFB (DNA fragmentation factor subunit beta)
- DNAH6 (dynein axonemal heavy chain 6)
- EDDM3B (epididymal protein 3B)
- ENPP1 (ectonucleotide pyrophosphatase/phosphodiesterase 1)
- EPS8L2 (EPS8 signaling adaptor L2)
- ERAL1 (Era like 12S mitochondrial rRNA chaperone 1)
- ETAA1 (ETAA1 activator of ATR kinase)
- EVA1B (eva-1 homolog B)
- FAIM (Fas apoptotic inhibitory molecule)
- FBXL12 (F-box and leucine rich repeat protein 12)
- FBXO9 (F-box protein 9)
- FCGR3B (Fc gamma receptor IIIb)
- FLJ42627 (uncharacterized LOC645644)
- GADD45B (growth arrest and DNA damage inducible beta)
- GHR (growth hormone receptor)
- GP6 (glycoprotein VI platelet)
- GRK6 (G protein-coupled receptor kinase 6)
- GRN (granulin precursor)
- GSG1 (germ cell associated 1)
- GTPBP1 (GTP binding protein 1)
- HBB (hemoglobin subunit beta)
- HLA-DMA (major histocompatibility complex, class II, DM alpha)
- HLA-DRA (major histocompatibility complex, class II, DR alpha)
- HNRNPA3 (heterogeneous nuclear ribonucleoprotein A3)
- HOMER2 (homer scaffold protein 2)
- IL22RA1 (interleukin 22 receptor subunit alpha 1)
- ISYNA1 (inositol-3-phosphate synthase 1)
- ITGAV (integrin subunit alpha V)
- JPT2 (Jupiter microtubule associated homolog 2)
- JUN (Jun proto-oncogene, AP-1 transcription factor subunit)
- KIF2C (kinesin family member 2C)
- KIR2DS5 (killer cell immunoglobulin like receptor, two Ig domains and short cytoplasmic tail 5)
- KLHL21 (kelch like family member 21)
- MEST (mesoderm specific transcript)
- MPC2 (mitochondrial pyruvate carrier 2)
- NKAPD1 (NKAP domain containing 1)
- NOX4 (NADPH oxidase 4)
- NPHP4 (nephrocystin 4)
- NPRL2 (NPR2 like, GATOR1 complex subunit)
- NPY (neuropeptide Y)
- PAX4 (paired box 4)
- PLCE1 (phospholipase C epsilon 1)
- PPIC (peptidylprolyl isomerase C)
- PPP1R17 (protein phosphatase 1 regulatory subunit 17)
- PRCP (prolylcarboxypeptidase)
- PSMB8 (proteasome 20S subunit beta 8)
- PTPRF (protein tyrosine phosphatase receptor type F)
- RAP1GAP (RAP1 GTPase activating protein)
- REG1CP (regenerating family member 1 gamma, pseudogene)
- RHOV (ras homolog family member V)
- RNASET2 (ribonuclease T2)
- SIRT3 (sirtuin 3)
- SKIC2 (SKI2 subunit of superkiller complex)
- SLC2A6 (solute carrier family 2 member 6)
- SMYD3 (SET and MYND domain containing 3)
- SPAG7 (sperm associated antigen 7)
- TANK (TRAF family member associated NFKB activator)
- TCP11L1 (t-complex 11 like 1)
- TLCD3A (TLC domain containing 3A)
- TMEM230 (transmembrane protein 230)
- XBP1 (X-box binding protein 1)
- ZC3H7B (zinc finger CCCH-type containing 7B)
- ZNF804A (zinc finger protein 804A)

Down-regulated or lower (49):
- ACSM1 (acyl-CoA synthetase medium chain family member 1)
- ADRA1A (adrenoceptor alpha 1A)
- AIF1 (allograft inflammatory factor 1)
- ALDOA (aldolase, fructose-bisphosphate A)
- APOC2 (apolipoprotein C2)
- ARHGAP12 (Rho GTPase activating protein 12)
- ARHGAP25 (Rho GTPase activating protein 25)
- ASB1 (ankyrin repeat and SOCS box containing 1)
- ASCL1 (achaete-scute family bHLH transcription factor 1)
- BAD (BCL2 associated agonist of cell death)
- BIN3-IT1 (BIN3 intronic transcript 1)
- BMP7 (bone morphogenetic protein 7)
- CACYBP (calcyclin binding protein)
- CBLB (Cbl proto-oncogene B)
- CCDC30 (coiled-coil domain containing 30)
- CD86 (CD86 molecule)
- CEP135 (centrosomal protein 135)
- CHIC2 (cysteine rich hydrophobic domain 2)
- CLEC1B (C-type lectin domain family 1 member B)
- CLPTM1 (CLPTM1 regulator of GABA type A receptor forward trafficking)
- DICER1 (dicer 1, ribonuclease III)
- DKC1 (dyskerin pseudouridine synthase 1)
- DMAC2 (distal membrane arm assembly component 2)
- EGFR (epidermal growth factor receptor)
- EIF2B1 (eukaryotic translation initiation factor 2B subunit alpha)
- EMX1 (empty spiracles homeobox 1)
- FKBP4 (FKBP prolyl isomerase 4)
- GNA11 (G protein subunit alpha 11)
- GNA12 (G protein subunit alpha 12)
- GNG5 (G protein subunit gamma 5)
- GNL3L (G protein nucleolar 3 like)
- HNRNPH2 (heterogeneous nuclear ribonucleoprotein H2)
- ICAM3 (intercellular adhesion molecule 3)
- LAMC3 (laminin subunit gamma 3)
- LPGAT1 (lysophosphatidylglycerol acyltransferase 1)
- MYL9 (myosin light chain 9)
- NPR1 (natriuretic peptide receptor 1)
- NR4A3 (nuclear receptor subfamily 4 group A member 3)
- NRCAM (neuronal cell adhesion molecule)
- OR10J1 (olfactory receptor family 10 subfamily J member 1)
- OXCT1 (3-oxoacid CoA-transferase 1)
- PRUNE1 (prune exopolyphosphatase 1)
- PSME2 (proteasome activator subunit 2)
- RASGRF1 (Ras protein specific guanine nucleotide releasing factor 1)
- RBM6 (RNA binding motif protein 6)
- RSU1 (Ras suppressor protein 1)
- SMNDC1 (survival motor neuron domain containing 1)
- STAT5B (signal transducer and activator of transcription 5B)
- TAOK2 (TAO kinase 2)
